Gene list: CPC006 VCAP 24H-menadione-10.0
Species: Homo sapiens
Database: Enrichr library LINCS L1000 Chem Pert
Set type: genes differentially expressed after treatment with a drug or compound
Resource: https://clue.io/

Up-regulated or higher (170):
KLHDC8A ATP5F1D ZXDC DICER1 CEP85 NPEPL1 EN1 CCL18 LILRB3 PKIG ZSWIM1 LRRC14 PTK2B MAP2K5 CILP CAPN10 ATP11A ATG9A WSB1 NUP62 ABCD3 IRS4 KLHL21 HIGD2A JPT2
SYNGR3 CHRDL1 CD52 EPS8 SPAG7 CLPB EIF4EBP2 PGM5 AMDHD2 GCLC ADCYAP1 UBQLN2 NOX1 KANSL2 HNRNPA3 ARSD OTULINL EPHB2 HIGD1B AKT2 AMZ2 PIGH AQP1 DPM2 CA4
GFPT2 KCND3 ADCY9 CLCN7 GRM5 LAMA1 ZWINT FBXL12 REEP4 ATP1B2 CDKN1C C11orf71 STUM AMT SYK PPP1CC ACTB CFH ADAMTS7 ANKRA2 ESR1 HNF4G DDX28 CACNB2 PRCP
IL6ST CLN8 ARHGAP28 HOMER2 XBP1 NOX5 RREB1 WASHC3 TCERG1 BAG4 ABCA1 AURKA NOX4 MAP3K7 JUN MCFD2 ATP5MJ LOXL2 CACNG4 ISL1 MAGEB2 ASMTL CD44 ZSCAN5A WFDC8
ADAM17 CHRNA1 HDAC6 PNMA2 PGRMC1 ZWILCH NRP1 LOXL1 ITGB4 TMEM97 TCF12 TAF4 CDKN3 YME1L1 COPZ2 SKIC2 CCDC6 CALM3 ARID5B PHGDH C1QA KDM4A APOE ART1 FOXC2
HNF4A CEP72 NR2E3 HOXB8 PTPN21 SMYD3 HSP90B1 CD93 CCL25 DKK3 CAT AASS CUL4B OR2S2 RPA1 LUM ATG3 BTD SHB ARHGAP35 CELF3 CCDC59 ACAD8 NPTN CA5BP1
GJB3 CAP1 CDKN2A CACNG5 CALU MELK E2F3 TBC1D1 ALMS1 ACAA2 CA12 EPS8L1 PKP3 NOTCH1 WWC2 CUL5 TSEN2 CAPRIN1 HEMK1 IPO9

Down-regulated or lower (104):
ABCD1, ACAT1, ACHE, ACOT9, ADAMTS2, AGGF1, ALDH4A1, ANK2, ANXA2P3, AQP5, ARPC3, ATF7IP, ATP6V0C, ATXN1, AUH, BABAM2, BAG6, BCKDHB, BCL7A, C1orf56, C6orf62, CACYBP, CADM3, CAPNS1, CASC3,
CD63, CDK6, CEP164, CFLAR, CHIC2, CHST3, CLINT1, CNDP2, CNOT4, COG7, COPB2, COX5A, CPNE1, CRHR2, CROCC, CRYZ, CTSD, CYP2A7P1, DCLK2, DCP1A, DDX3X, DHRS2, DNAJB1, DNAJC2, DOC2B,
DOT1L, EED, ESPL1, EVA1B, EXOC7, FASTKD2, FERMT1, FEV, FGF2, FOXD3, FZD1, GABPB1-IT1, GALR3, GATA2, GPATCH8, GPR107, GPRC5B, HAB1, HARS1, HDLBP, HLA-DPA1, HNRNPH2, HOXD10, IFRD2, IGSF3,
ITGB5, LINC00574, LOX, LPGAT1, MAPKAPK2, NFKB2, NGRN, NPEPL1, NRAS, NUS1P3, PDLIM1, PPP1R17, PRDM14, PSMD2, RAB27A, RECK, RFX5, RGS10, RGS5, SLC75A1, SMNDC1, SNHG20, SRSF11, TBC1D31, VIPAS39,
WNT6, ZNF821, ZNF83, ZNF862
